Isocorydine_SNU-1
Homo sapiens, Harmonizome dataset Tahoe Therapeutics Tahoe 100M Perturbation Atlas

Isocorydine perturbation in SNU-1 cell line (Tahoe Therapeutics)

Set type: drug perturbation
Association: gene-drug perturbation associations by differential expression of gene following drug perturbation
Measurement: gene expression by RNA-seq

Increased expression (100):
- PDE4D (phosphodiesterase 4D)
- HDAC9 (histone deacetylase 9)
- PYGB (glycogen phosphorylase B)
- VCL (vinculin)
- GLI2 (GLI family zinc finger 2)
- EGFR (epidermal growth factor receptor)
- EEF1A1 (eukaryotic translation elongation factor 1 alpha 1)
- TXNRD1 (thioredoxin reductase 1)
- HNRNPA1 (heterogeneous nuclear ribonucleoprotein A1)
- TPT1 (tumor protein, translationally-controlled 1)
- RPS8 (ribosomal protein S8)
- MKI67 (marker of proliferation Ki-67)
- PDGFC (platelet derived growth factor C)
- PABPC1 (poly(A) binding protein cytoplasmic 1)
- RPL26 (ribosomal protein L26)
- ANXA1 (annexin A1)
- GSE1 (Gse1 coiled-coil protein)
- FOXP1 (forkhead box P1)
- HSPA8 (heat shock protein family A (Hsp70) member 8)
- IGF2 (insulin like growth factor 2)
- LOXL3 (lysyl oxidase like 3)
- ENO1 (enolase 1)
- STAT1 (signal transducer and activator of transcription 1)
- TJP1 (tight junction protein 1)
- RPS12 (ribosomal protein S12)
- EEF1G (eukaryotic translation elongation factor 1 gamma)
- SPTBN1 (spectrin beta, non-erythrocytic 1)
- CITED2 (Cbp/p300 interacting transactivator with ED-rich tail 2)
- ZNF608 (zinc finger protein 608)
- SPATS2L (spermatogenesis associated serine rich 2 like)
- PKM (pyruvate kinase M1/2)
- PPP1R15A (protein phosphatase 1 regulatory subunit 15A)
- RPS2 (ribosomal protein S2)
- EIF2AK2 (eukaryotic translation initiation factor 2 alpha kinase 2)
- ADAM10 (ADAM metallopeptidase domain 10)
- RPL35A (ribosomal protein L35a)
- TPM4 (tropomyosin 4)
- TM4SF1 (transmembrane 4 L six family member 1)
- HSP90AB1 (heat shock protein 90 alpha family class B member 1)
- POTEF (POTE ankyrin domain family member F)
- RPS3 (ribosomal protein S3)
- TPM3 (tropomyosin 3)
- KLF6 (KLF transcription factor 6)
- ZEB1 (zinc finger E-box binding homeobox 1)
- MYH9 (myosin heavy chain 9)
- XKR6 (XK related 6)
- AMOTL2 (angiomotin like 2)
- EEF2 (eukaryotic translation elongation factor 2)
- CORO1C (coronin 1C)
- KPNB1 (karyopherin subunit beta 1)
- GANAB (glucosidase II alpha subunit)
- PCBP2 (poly(rC) binding protein 2)
- NFAT5 (nuclear factor of activated T cells 5)
- RPL13A (ribosomal protein L13a)
- ZMIZ1 (zinc finger MIZ-type containing 1)
- TACC2 (transforming acidic coiled-coil containing protein 2)
- SPTAN1 (spectrin alpha, non-erythrocytic 1)
- YWHAB (tyrosine 3-monooxygenase/tryptophan 5-monooxygenase activation protein beta)
- ARL4C (ARF like GTPase 4C)
- PPP3CA (protein phosphatase 3 catalytic subunit alpha)
- DNAJC5 (DnaJ heat shock protein family (Hsp40) member C5)
- RPL36 (ribosomal protein L36)
- BRD4 (bromodomain containing 4)
- RPL3 (ribosomal protein L3)
- SEPTIN9 (septin 9)
- MYO5C (myosin VC)
- IFI6 (interferon alpha inducible protein 6)
- PFN1 (profilin 1)
- HNRNPA2B1 (heterogeneous nuclear ribonucleoprotein A2/B1)
- ERC2 (ELKS/RAB6-interacting/CAST family member 2)
- SQSTM1 (sequestosome 1)
- GLI3 (GLI family zinc finger 3)
- EIF4B (eukaryotic translation initiation factor 4B)
- MYL6 (myosin light chain 6)
- MACROD2 (mono-ADP ribosylhydrolase 2)
- RPL23 (ribosomal protein L23)
- RHOA (ras homolog family member A)
- DDAH1 (dimethylarginine dimethylaminohydrolase 1)
- HMGA1 (high mobility group AT-hook 1)
- ALDH3A2 (aldehyde dehydrogenase 3 family member A2)
- NQO1 (NAD(P)H quinone dehydrogenase 1)
- MICAL2 (microtubule associated monooxygenase, calponin and LIM domain containing 2)
- LRP12 (LDL receptor related protein 12)
- BMP2K (BMP2 inducible kinase)
- SPIDR (scaffold protein involved in DNA repair)
- SON (SON DNA and RNA binding protein)
- EBNA1BP2 (EBNA1 binding protein 2)
- NCKAP1 (NCK associated protein 1)
- TRERF1 (transcriptional regulating factor 1)
- KIF5B (kinesin family member 5B)
- ENTPD6 (ectonucleoside triphosphate diphosphohydrolase 6)
- ADAR (adenosine deaminase RNA specific)
- ANLN (anillin, actin binding protein)
- MACF1 (microtubule actin crosslinking factor 1)
- PIWIL1 (piwi like RNA-mediated gene silencing 1)
- GTF2I (general transcription factor IIi)
- RAB27B (RAB27B, member RAS oncogene family)
- PRG2 (proteoglycan 2, pro eosinophil major basic protein)
- NCEH1 (neutral cholesterol ester hydrolase 1)
- DUSP4 (dual specificity phosphatase 4)

Decreased expression (100):
- CPED1 (cadherin like and PC-esterase domain containing 1)
- HSPA5 (heat shock protein family A (Hsp70) member 5)
- HSP90B1 (heat shock protein 90 beta family member 1)
- RBMS3 (RNA binding motif single stranded interacting protein 3)
- PTMA (prothymosin alpha)
- B3GALT1 (beta-1,3-galactosyltransferase 1)
- DLG1 (discs large MAGUK scaffold protein 1)
- CACNB4 (calcium voltage-gated channel auxiliary subunit beta 4)
- INPP4B (inositol polyphosphate-4-phosphatase type II B)
- SCD (stearoyl-CoA desaturase)
- GBE1 (1,4-alpha-glucan branching enzyme 1)
- EVI5 (ecotropic viral integration site 5)
- TTC3 (tetratricopeptide repeat domain 3)
- RPLP1 (ribosomal protein lateral stalk subunit P1)
- GARS1 (glycyl-tRNA synthetase 1)
- IMMP2L (inner mitochondrial membrane peptidase subunit 2)
- S100A6 (S100 calcium binding protein A6)
- PNISR (PNN interacting serine and arginine rich protein)
- SLC1A3 (solute carrier family 1 member 3)
- ECT2 (epithelial cell transforming 2)
- NFE2L2 (NFE2 like bZIP transcription factor 2)
- RPLP0 (ribosomal protein lateral stalk subunit P0)
- SEC31A (SEC31 homolog A, COPII component)
- ITGB1 (integrin subunit beta 1)
- CAMKMT (calmodulin-lysine N-methyltransferase)
- INTS6 (integrator complex subunit 6)
- NFIA (nuclear factor I A)
- ZCCHC7 (zinc finger CCHC-type containing 7)
- AP3B1 (adaptor related protein complex 3 subunit beta 1)
- ASCC3 (activating signal cointegrator 1 complex subunit 3)
- HSPD1 (heat shock protein family D (Hsp60) member 1)
- RBM39 (RNA binding motif protein 39)
- RBM25 (RNA binding motif protein 25)
- AKAP9 (A-kinase anchoring protein 9)
- GOLGA4 (golgin A4)
- TTC28 (tetratricopeptide repeat domain 28)
- QKI (QKI, KH domain containing RNA binding)
- PRELID2 (PRELI domain containing 2)
- RBPJ (recombination signal binding protein for immunoglobulin kappa J region)
- ROCK1 (Rho associated coiled-coil containing protein kinase 1)
- TEAD1 (TEA domain transcription factor 1)
- GLS2 (glutaminase 2)
- DIAPH2 (diaphanous related formin 2)
- HELZ (helicase with zinc finger)
- TAF1D (TATA-box binding protein associated factor, RNA polymerase I subunit D)
- COG6 (component of oligomeric golgi complex 6)
- FHIT (fragile histidine triad diadenosine triphosphatase)
- RFC3 (replication factor C subunit 3)
- ZMYM2 (zinc finger MYM-type containing 2)
- NEBL (nebulette)
- MTHFD1L (methylenetetrahydrofolate dehydrogenase (NADP+ dependent) 1 like)
- XPO1 (exportin 1)
- MON2 (MON2 regulator of endosome-to-Golgi trafficking)
- RRBP1 (ribosome binding protein 1)
- MORF4L2 (mortality factor 4 like 2)
- FNDC3B (fibronectin type III domain containing 3B)
- TRA2A (transformer 2 alpha homolog)
- RAD18 (RAD18 E3 ubiquitin protein ligase)
- LOC112694756 (uncharaterized LOC112694756)
- SEC24D (SEC24 homolog D, COPII component)
- GPHN (gephyrin)
- IARS1 (isoleucyl-tRNA synthetase 1)
- TMSB10 (thymosin beta 10)
- TMEM135 (transmembrane protein 135)
- LCORL (ligand dependent nuclear receptor corepressor like)
- PNRC1 (proline rich nuclear receptor coactivator 1)
- GNAS (GNAS complex locus)
- MKLN1 (muskelin 1)
- ZNF217 (zinc finger protein 217)
- THOC2 (THO complex subunit 2)
- RPL31 (ribosomal protein L31)
- TMEM41B (transmembrane protein 41B)
- DNAJC3 (DnaJ heat shock protein family (Hsp40) member C3)
- RHBDD1 (rhomboid domain containing 1)
- TOP1 (DNA topoisomerase I)
- PATJ (PATJ crumbs cell polarity complex component)
- SLC5A3 (solute carrier family 5 member 3)
- RPS24 (ribosomal protein S24)
- LRPPRC (leucine rich pentatricopeptide repeat containing)
- ATRX (ATRX chromatin remodeler)
- ZNF106 (zinc finger protein 106)
- ENO2 (enolase 2)
- MSI2 (musashi RNA binding protein 2)
- TMEM263 (transmembrane protein 263)
- DENND1A (DENN domain containing 1A)
- BABAM2 (BRISC and BRCA1 A complex member 2)
- LARS1 (leucyl-tRNA synthetase 1)
- KDM3A (lysine demethylase 3A)
- RAB1A (RAB1A, member RAS oncogene family)
- TNPO1 (transportin 1)
- WSB1 (WD repeat and SOCS box containing 1)
- NBEAL1 (neurobeachin like 1)
- ZNF638 (zinc finger protein 638)
- TRPM7 (transient receptor potential cation channel subfamily M member 7)
- SLC25A36 (solute carrier family 25 member 36)
- RPL14 (ribosomal protein L14)
- NBEA (neurobeachin)
- COMMD10 (COMM domain containing 10)
- CENPE (centromere protein E)
- MATR3 (matrin 3)
